Gene set: LJP008 A549 24H-belinostat-1.11
Species: Homo sapiens
Database: Enrichr library LINCS L1000 Chem Pert
Set type: genes differentially expressed after treatment with a drug or compound
Resource: https://clue.io/

Up-regulated or higher (68):
- ADCY9 (adenylate cyclase 9)
- ALCAM (activated leukocyte cell adhesion molecule)
- APLP2 (amyloid beta precursor like protein 2)
- ARL6IP5 (ARF like GTPase 6 interacting protein 5)
- ATP1B3 (ATPase Na+/K+ transporting subunit beta 3)
- ATP6V0B (ATPase H+ transporting V0 subunit b)
- ATP6V1A (ATPase H+ transporting V1 subunit A)
- ATXN1 (ataxin 1)
- BNIP3L (BCL2 interacting protein 3 like)
- BST2 (bone marrow stromal cell antigen 2)
- CARMIL1 (capping protein regulator and myosin 1 linker 1)
- CBLB (Cbl proto-oncogene B)
- CD36 (CD36 molecule (CD36 blood group))
- CD55 (CD55 molecule (Cromer blood group))
- CD9 (CD9 molecule)
- CETN2 (centrin 2)
- CLU (clusterin)
- COASY (Coenzyme A synthase)
- CYB5R1 (cytochrome b5 reductase 1)
- CYFIP2 (cytoplasmic FMR1 interacting protein 2)
- CYLD (CYLD lysine 63 deubiquitinase)
- DLK1 (delta like non-canonical Notch ligand 1)
- EXOSC4 (exosome component 4)
- FABP4 (fatty acid binding protein 4)
- FADS3 (fatty acid desaturase 3)
- FAM117A (family with sequence similarity 117 member A)
- FLNA (filamin A)
- FOXO4 (forkhead box O4)
- FUCA1 (alpha-L-fucosidase 1)
- GDPD5 (glycerophosphodiester phosphodiesterase domain containing 5)
- GNAI2 (G protein subunit alpha i2)
- GUK1 (guanylate kinase 1)
- H1-2 (H1.2 linker histone, cluster member)
- HECA (HECA ribonucleoprotein granule regulator)
- HK1 (hexokinase 1)
- HMG20B (high mobility group 20B)
- HSP90B1 (heat shock protein 90 beta family member 1)
- IFNGR1 (interferon gamma receptor 1)
- IGF2R (insulin like growth factor 2 receptor)
- INPP1 (inositol polyphosphate-1-phosphatase)
- ITPR1 (inositol 1,4,5-trisphosphate receptor type 1)
- LIPA (lipase A, lysosomal acid type)
- MAF (MAF bZIP transcription factor)
- MAN1A1 (mannosidase alpha class 1A member 1)
- MAN2B1 (mannosidase alpha class 2B member 1)
- MIR22HG (MIR22 host gene)
- MT1X (metallothionein 1X)
- NDRG1 (N-myc downstream regulated 1)
- NFIL3 (nuclear factor, interleukin 3 regulated)
- NPC1 (NPC intracellular cholesterol transporter 1)
- ORMDL2 (ORMDL sphingolipid biosynthesis regulator 2)
- PBXIP1 (PBX homeobox interacting protein 1)
- PCMT1 (protein-L-isoaspartate (D-aspartate) O-methyltransferase)
- PEG10 (paternally expressed 10)
- PLA2G15 (phospholipase A2 group XV)
- PLCB1 (phospholipase C beta 1)
- PPP3CA (protein phosphatase 3 catalytic subunit alpha)
- PRDX2 (peroxiredoxin 2)
- PRKACA (protein kinase cAMP-activated catalytic subunit alpha)
- SERINC3 (serine incorporator 3)
- SGCE (sarcoglycan epsilon)
- SST (somatostatin)
- STAR (steroidogenic acute regulatory protein)
- TCF7L2 (transcription factor 7 like 2)
- TFPI (tissue factor pathway inhibitor)
- TGFBR2 (transforming growth factor beta receptor 2)
- TUBB2B (tubulin beta 2B class IIb)
- UBE2L6 (ubiquitin conjugating enzyme E2 L6)

Down-regulated or lower (71):
- ADI1 (acireductone dioxygenase 1)
- ALDH1A2 (aldehyde dehydrogenase 1 family member A2)
- ALDH5A1 (aldehyde dehydrogenase 5 family member A1)
- ATF5 (activating transcription factor 5)
- BUB1 (BUB1 mitotic checkpoint serine/threonine kinase)
- CADPS2 (calcium dependent secretion activator 2)
- CCL2 (C-C motif chemokine ligand 2)
- CCNA2 (cyclin A2)
- CHI3L1 (chitinase 3 like 1)
- CTPS1 (CTP synthase 1)
- CXCL11 (C-X-C motif chemokine ligand 11)
- CXCL8 (C-X-C motif chemokine ligand 8)
- DCTD (dCMP deaminase)
- DNAJC9 (DnaJ heat shock protein family (Hsp40) member C9)
- FOSL1 (FOS like 1, AP-1 transcription factor subunit)
- FOXM1 (forkhead box M1)
- GABRP (gamma-aminobutyric acid type A receptor subunit pi)
- GALNT12 (polypeptide N-acetylgalactosaminyltransferase 12)
- GALNT7 (polypeptide N-acetylgalactosaminyltransferase 7)
- GSAP (gamma-secretase activating protein)
- GYG2 (glycogenin 2)
- HDDC2 (HD domain containing 2)
- HERC6 (HECT and RLD domain containing E3 ubiquitin protein ligase family member 6)
- HMGB1 (high mobility group box 1)
- HMGB2 (high mobility group box 2)
- HOXC6 (homeobox C6)
- KIF4A (kinesin family member 4A)
- LCN2 (lipocalin 2)
- MCM5 (minichromosome maintenance complex component 5)
- MLPH (melanophilin)
- MSRA (methionine sulfoxide reductase A)
- MUC5B (mucin 5B, oligomeric mucus/gel-forming)
- NETO2 (neuropilin and tolloid like 2)
- NIBAN1 (niban apoptosis regulator 1)
- NME4 (NME/NM23 nucleoside diphosphate kinase 4)
- NMI (N-myc and STAT interactor)
- NNT (nicotinamide nucleotide transhydrogenase)
- NT5E (5'-nucleotidase ecto)
- NUDT15 (nudix hydrolase 15)
- PAICS (phosphoribosylaminoimidazole carboxylase and phosphoribosylaminoimidazolesuccinocarboxamide synthase)
- PAIP1 (poly(A) binding protein interacting protein 1)
- PBK (PDZ binding kinase)
- PHF11 (PHD finger protein 11)
- POLE2 (DNA polymerase epsilon 2, accessory subunit)
- PRAME (PRAME nuclear receptor transcriptional regulator)
- RBM3 (RNA binding motif protein 3)
- RHOH (ras homolog family member H)
- RPL39L (ribosomal protein L39 like)
- RSAD2 (radical S-adenosyl methionine domain containing 2)
- RUFY3 (RUN and FYVE domain containing 3)
- RXYLT1 (ribitol xylosyltransferase 1)
- SELL (selectin L)
- SERPINF1 (serpin family F member 1)
- SLC25A13 (solute carrier family 25 member 13)
- SLC25A15 (solute carrier family 25 member 15)
- SLC6A14 (solute carrier family 6 member 14)
- SPAG7 (sperm associated antigen 7)
- SPR (sepiapterin reductase)
- SRSF7 (serine and arginine rich splicing factor 7)
- STEAP1 (STEAP family member 1)
- SUB1 (SUB1 regulator of transcription)
- SUCLG2 (succinate-CoA ligase GDP-forming subunit beta)
- SUV39H1 (SUV39H1 histone lysine methyltransferase)
- TFDP1 (transcription factor Dp-1)
- TIMELESS (timeless circadian regulator)
- TLK1 (tousled like kinase 1)
- TP53 (tumor protein p53)
- TRIP13 (thyroid hormone receptor interactor 13)
- TUBB6 (tubulin beta 6 class V)
- UBE2C (ubiquitin conjugating enzyme E2 C)
- ZWINT (ZW10 interacting kinetochore protein)
